# BRD-K55069932

Organism: Homo sapiens
Source: Harmonizome dataset LINCS L1000 CMAP Chemical Perturbation Consensus Signatures
Set type: small molecule perturbation
Association: gene-small molecule associations by differential expression of gene following small molecule perturbation
Measurement: gene expression by L1000 assay

Increased expression (50):
- GARNL3 (GTPase activating Rap/RanGAP domain like 3)
- CD40 (CD40 molecule)
- PHF24 (PHD finger protein 24)
- NPC2 (NPC intracellular cholesterol transporter 2)
- LYN (LYN proto-oncogene, Src family tyrosine kinase)
- GFM1 (G elongation factor mitochondrial 1)
- TAS2R13 (taste 2 receptor member 13)
- PLA2G7 (phospholipase A2 group VII)
- CA1 (carbonic anhydrase 1)
- AQP8 (aquaporin 8)
- CD177 (CD177 molecule)
- OR7A10 (olfactory receptor family 7 subfamily A member 10)
- PDE1A (phosphodiesterase 1A)
- STAMBPL1 (STAM binding protein like 1)
- SPATA31F2P (SPATA31 subfamily F member 2, pseudogene)
- ARHGEF10 (Rho guanine nucleotide exchange factor 10)
- HTR1B (5-hydroxytryptamine receptor 1B)
- CUZD1 (CUB and zona pellucida like domains 1)
- NSUN7 (NOP2/Sun RNA methyltransferase family member 7)
- PARD6B (par-6 family cell polarity regulator beta)
- TMEM183A (transmembrane protein 183A)
- ABCC9 (ATP binding cassette subfamily C member 9)
- TOPBP1 (DNA topoisomerase II binding protein 1)
- BLK (BLK proto-oncogene, Src family tyrosine kinase)
- XIAP (X-linked inhibitor of apoptosis)
- CHAT (choline O-acetyltransferase)
- SLC26A4 (solute carrier family 26 member 4)
- KIF5A (kinesin family member 5A)
- SERPINB13 (serpin family B member 13)
- ACOX3 (acyl-CoA oxidase 3, pristanoyl)
- CHPT1 (choline phosphotransferase 1)
- TSHR (thyroid stimulating hormone receptor)
- CDC20 (cell division cycle 20)
- ESD (esterase D)
- METAP1 (methionyl aminopeptidase 1)
- MS4A5 (membrane spanning 4-domains A5)
- PCDH7 (protocadherin 7)
- TGS1 (trimethylguanosine synthase 1)
- NCAN (neurocan)
- KCTD7 (potassium channel tetramerization domain containing 7)
- GSTM4 (glutathione S-transferase mu 4)
- PTEN (phosphatase and tensin homolog)
- HPS6 (HPS6 biogenesis of lysosomal organelles complex 2 subunit 3)
- CNNM2 (cyclin and CBS domain divalent metal cation transport mediator 2)
- PCBP3 (poly(rC) binding protein 3)
- SMAD2 (SMAD family member 2)
- CNR2 (cannabinoid receptor 2)
- HS3ST2 (heparan sulfate-glucosamine 3-sulfotransferase 2)
- MCF2 (MCF.2 cell line derived transforming sequence)
- IL22 (interleukin 22)

Decreased expression (74):
- ARR3 (arrestin 3)
- ENOSF1 (enolase superfamily member 1)
- ARVCF (ARVCF delta catenin family member)
- TENM3 (teneurin transmembrane protein 3)
- RPL3L (ribosomal protein L3 like)
- PCDHB3 (protocadherin beta 3)
- SEMA6C (semaphorin 6C)
- KIAA0753 (KIAA0753)
- ELP1 (elongator acetyltransferase complex subunit 1)
- STARD8 (StAR related lipid transfer domain containing 8)
- SH3BP5 (SH3 domain binding protein 5)
- CRYGC (crystallin gamma C)
- PTCH2 (patched 2)
- MAT2A (methionine adenosyltransferase 2A)
- DUSP13B (dual specificity phosphatase 13B)
- RPS4Y1 (ribosomal protein S4 Y-linked 1)
- S100A3 (S100 calcium binding protein A3)
- MLXIPL (MLX interacting protein like)
- ADARB2 (adenosine deaminase RNA specific B2 (inactive))
- ZNF710 (zinc finger protein 710)
- TOR1B (torsin family 1 member B)
- RUVBL1 (RuvB like AAA ATPase 1)
- ZXDC (ZXD family zinc finger C)
- PSMB5 (proteasome 20S subunit beta 5)
- PCNT (pericentrin)
- HMX1 (H6 family homeobox 1)
- GRAP (GRB2 related adaptor protein)
- USP13 (ubiquitin specific peptidase 13)
- SPTBN4 (spectrin beta, non-erythrocytic 4)
- UCP3 (uncoupling protein 3)
- PSMD4 (proteasome 26S subunit ubiquitin receptor, non-ATPase 4)
- ALPK3 (alpha kinase 3)
- ADAMTS13 (ADAM metallopeptidase with thrombospondin type 1 motif 13)
- NNAT (neuronatin)
- BRD3 (bromodomain containing 3)
- HRC (histidine rich calcium binding protein)
- INSRR (insulin receptor related receptor)
- KCNQ1DN (KCNQ1 downstream neighbor)
- HYAL4 (hyaluronidase 4)
- BTK (Bruton tyrosine kinase)
- FNBP1L (formin binding protein 1 like)
- GDF2 (growth differentiation factor 2)
- FAF2 (Fas associated factor family member 2)
- KIAA0586 (KIAA0586)
- LHX5 (LIM homeobox 5)
- MMP11 (matrix metallopeptidase 11)
- CACNA1S (calcium voltage-gated channel subunit alpha1 S)
- SSTR2 (somatostatin receptor 2)
- ASB7 (ankyrin repeat and SOCS box containing 7)
- HOXA3 (homeobox A3)
- CSF1 (colony stimulating factor 1)
- NDUFA8 (NADH:ubiquinone oxidoreductase subunit A8)
- DRD4 (dopamine receptor D4)
- TLR4 (toll like receptor 4)
- CARS2 (cysteinyl-tRNA synthetase 2, mitochondrial)
- NOS2 (nitric oxide synthase 2)
- MYF6 (myogenic factor 6)
- GNAI1 (G protein subunit alpha i1)
- GPR31 (G protein-coupled receptor 31)
- EIF4G2 (eukaryotic translation initiation factor 4 gamma 2)
- DSP (desmoplakin)
- CAMK2B (calcium/calmodulin dependent protein kinase II beta)
- NR2F6 (nuclear receptor subfamily 2 group F member 6)
- SHB (SH2 domain containing adaptor protein B)
- NAA35 (N-alpha-acetyltransferase 35, NatC auxiliary subunit)
- TREH (trehalase)
- SPAG5 (sperm associated antigen 5)
- PROP1 (PROP paired-like homeobox 1)
- RPAP2 (RNA polymerase II associated protein 2)
- PCDHB11 (protocadherin beta 11)
- SLC7A9 (solute carrier family 7 member 9)
- TSPAN32 (tetraspanin 32)
- FTCD (formimidoyltransferase cyclodeaminase)
- MYH6 (myosin heavy chain 6)
